# CPC006 SKM1 6H-sid 26681509-88.8

Organism: Homo sapiens
Source: Enrichr library LINCS L1000 Chem Pert
Set type: genes differentially expressed after treatment with a drug or compound
Resource: https://clue.io/

Up-regulated or higher (95):
PRPF18, SOS2, FOXM1, ALDH1A3, NALF2, EXOSC4, DSG2, PPP2R5D, LSM14A, PTGES, COL2A1, CAPRIN1, IPO9, CACNG5, TJP1, PHF24, CHAC1, ADCYAP1, CDC14A, INTS9, HNRNPA3, TBC1D1, DAPK1, PTGDR, ATP6V0A1,
CCND2, PTPRJ, HNF4A, STX1A, CDH3, CD40, JUN, CLEC16A, DKFZP434A062, SNCA, AAK1, ASRGL1, MARS1, NPAS1, EPS8, ULK2, DNTTIP2, ISG20L2, PMPCA, JPT2, ZFAND5, ANXA2P2, TRIM13, FSD1, IQCH,
CYP2E1, BATF, CEP72, OGT, PPID, ALPG, NAXD, GPER1, IFRD1, ATP2B1, ST3GAL6, ADH5, ITGB3, DTL, MPZL1, ITPR1, NPRL3, DNAJC6, SMYD3, ERLIN1, KCNK5, TALDO1, PTPN13, PNLIPRP2, DTNB,
GMFB, TANC2, NOS2, TAF4, NR2F6, PKLR, FGFR4, GRIK1, CBLL1, NPBWR2, C2CD5, IDUA, CYP2W1, IL16, FBXO9, IGF2BP2, KCNQ2, CDHR1, PMP22, ITPK1

Down-regulated or lower (40):
- ACOT9 (acyl-CoA thioesterase 9)
- ADH7 (alcohol dehydrogenase 7 (class IV), mu or sigma polypeptide)
- AGAP2 (ArfGAP with GTPase domain, ankyrin repeat and PH domain 2)
- APOOL (apolipoprotein O like)
- ARHGAP25 (Rho GTPase activating protein 25)
- ARID3B (AT-rich interaction domain 3B)
- ATP2A3 (ATPase sarcoplasmic/endoplasmic reticulum Ca2+ transporting 3)
- BCL2 (BCL2 apoptosis regulator)
- BCLAF1 (BCL2 associated transcription factor 1)
- BMP1 (bone morphogenetic protein 1)
- C6orf62 (chromosome 6 open reading frame 62)
- CACNB2 (calcium voltage-gated channel auxiliary subunit beta 2)
- CALM1 (calmodulin 1)
- CENPS (centromere protein S)
- CEP57 (centrosomal protein 57)
- COG7 (component of oligomeric golgi complex 7)
- CPNE6 (copine 6)
- CYP3A4 (cytochrome P450 family 3 subfamily A member 4)
- CYP3A43 (cytochrome P450 family 3 subfamily A member 43)
- DDX10 (DEAD-box helicase 10)
- DENND3 (DENN domain containing 3)
- DNM2 (dynamin 2)
- DPP6 (dipeptidyl peptidase like 6)
- ECEL1 (endothelin converting enzyme like 1)
- FBXO9 (F-box protein 9)
- GART (phosphoribosylglycinamide formyltransferase, phosphoribosylglycinamide synthetase, phosphoribosylaminoimidazole synthetase)
- GATA3 (GATA binding protein 3)
- HCG4B (HLA complex group 4B)
- LPGAT1 (lysophosphatidylglycerol acyltransferase 1)
- MAPKAPK5 (MAPK activated protein kinase 5)
- NRAS (NRAS proto-oncogene, GTPase)
- OPLAH (5-oxoprolinase, ATP-hydrolysing)
- RAB11FIP2 (RAB11 family interacting protein 2)
- RMC1 (regulator of MON1-CCZ1)
- SLC25A16 (solute carrier family 25 member 16)
- SLC35F6 (solute carrier family 35 member F6)
- STAMBP (STAM binding protein)
- STX4 (syntaxin 4)
- TMEM242 (transmembrane protein 242)
- TSPAN6 (tetraspanin 6)
